Gene set: LJP005 HEPG2 24H-NVP-AEW541-1.11
Species: Homo sapiens
Database: Enrichr library LINCS L1000 Chem Pert
Set type: genes differentially expressed after treatment with a drug or compound
Resource: https://clue.io/

Up-regulated or higher (47):
H2AC6, NKX2-1, FOLR1, ASCL1, ANK3, IFIT1, SERPINA1, SLC39A8, LIMCH1, HOPX, UGT2B28, CDH3, SCPEP1, FUT8, TSPAN13, WIF1, TICAM1, AMIGO2, RAB31, ISG15, IFI27, TFPI, TF, TYROBP, SPARC,
OXTR, ERBB3, CBS, WFDC2, CFB, GDPD5, ALCAM, PNMA2, AKR1C3, SCNN1A, FBP1, PDZK1IP1, BDH1, FMO2, RHOBTB3, BEX1, LPCAT1, BCL6, SORL1, ICA1, HSD17B6, LEPR

Down-regulated or lower (23):
ACSL3 CAST CHN1 CNN3 COL15A1 CYP51A1 EMP3 GTPBP8 ID1 ID3 ITGA6 JAG1 LTB LTBP1 MAFF MCAM NUSAP1 ODC1 PBK PRC1 RRM2 SERPINE1 SIK1
